# BRD-K92317137_-666_HT29_6.0_h_10.0_um

Organism: Homo sapiens
Source: Harmonizome dataset LINCS L1000 CMAP Signatures of Differentially Expressed Genes for Small Molecules
Set type: small molecule perturbation
Association: gene-small molecule associations by differential expression of gene following small molecule perturbation
Measurement: gene expression by L1000 assay

Increased expression (286):
1060P11.3, ABCG2, ABHD3, ACSL3, ADIRF, ADM, AGR2, AHNAK, AKAP12, ALDH1A3, ANKRD10, APOBEC3B, AQP1, ARC, ARID4B, ASNS, ATF3, ATF4, AXL, AZGP1, BAG3, BCL3, BHLHE40, BLNK, BLVRB,
BRD2, BTG1, BTG2, C1QA, C1QB, CAMK2N1, CAPRIN2, CAV1, CCN1, CCNL1, CD163, CD69, CD83, CD9, CDKN1A, CDKN1C, CEBPA, CEBPD, CEMIP2, CHORDC1, CLDN4, COL6A2, COL9A3, COTL1, CRISPLD2,
CRYAB, CSRP2, CTSH, CTSL, CYP51A1, CYTH1, DDIT3, DDIT4, DHRS2, DNAJA1, DNAJB1, DNAJB2, DNAJB4, DNAJB9, DNAJC6, DSP, DST, DUSP1, DUSP2, DUSP5, EFHD1, EFNB2, EGR1, EGR2, EGR3,
EIF5, EMP1, EPCAM, ETS1, EZR, F3, FBN2, FCER1G, FCMR, FHL2, FOLR1, FOS, FOSB, FOSL1, FOSL2, FXYD3, FZD10, FZD7, GADD45A, GADD45B, GAS6, GATA2, GEM, GPRC5A, H2BC12,
H4C8, HBB, HBEGF, HERPUD1, HMGCS1, HMOX1, HPCAL1, HSP90AA1, HSPA1A, HSPA2, HSPA5, HSPA6, HSPA8, HSPB1, HSPB8, HSPD1, HSPE1, HSPH1, HYOU1, ID2, IER2, IER3, IER5, IFI27, IFRD1,
IGF1R, IGF2BP2, IGFBP5, IGFBP7, IGHD, IGHM, IGKC, IGL, IL6ST, INPP5A, INSIG1, IRF1, IRF7, ISG20, ITGA6, JMJD6, JPT1, JUN, JUNB, JUND, KDM3A, KDM6B, KLF10, KLF11, KLF2,
KLF4, KLF6, KLF9, KRT14, KRT17, KRT19, KRT5, KRT6A, LAMA3, LDLR, LEF1, LGALS3, LMNA, LMO4, MAFB, MAFF, MAP1LC3B, MCL1, ME1, MGLL, MICB, MINK1, MIR22HG, MKNK2, MMP11,
MSMB, MSX1, MT1M, MT1X, MTHFD2, MTSS1, MUC5B, NAMPT, NDRG1, NEAT1, NETO2, NEU1, NOTCH1, NR4A1, NR4A2, NR4A3, OAT, ODC1, OLFML2A, OSR2, OXSR1, PDGFA, PELI1, PER1, PFKFB3,
PHLDA1, PHLDA2, PIM1, PLAGL1, PLAT, PLAUR, PLD3, PLEC, PLK2, PLTP, PMAIP1, PMP22, POR, PPARD, PPP1R15A, PRKAR2B, PRKCZ, PTP4A1, PTPRN2, RALGDS, RELB, RGS1, RGS16, RGS2, RHOB,
RIOK3, RND1, RPS6KA2, RRBP1, S100A10, S100A14, S100B, S100P, SCD, SCG5, SERPINA1, SERPINB2, SERPINE1, SERPING1, SFN, SIK1, SLC20A1, SLC2A3, SLC3A2, SLC7A11, SMAD3, SOCS3, SOX9, SPAG9, SPTAN1,
SPTBN1, SQSTM1, STC2, STK10, STK17A, SYNE3, TGFA, TGFBI, THBD, TICAM1, TIMP2, TIPARP, TJP1, TNFAIP3, TPSAB1, TPSB2, TRIB1, TRIB3, TSC22D3, TSPAN13, TSPYL2, TUBB2A, TUBB2B, TUFT1, TWIST1,
UAP1, UBE2B, UBE2H, UGCG, UGDH, UPP1, VEGFA, XBP1, ZFP36, ZFP36L1, ZNF165

Decreased expression (94):
S100A9 CCNF MRPL17 ARL6IP5 LY6E SUV39H1 RRS1 GIMAP4 RNASE1 B3GNT1 PLN EIF1AX SLC25A15 PRPF4 AKR1C3 RARRES2 WNT5A S100A8 ALOX5AP RPP38 ARHGDIB SLC5A3 NFIB LXN FLRT2
EXOSC4 CPD TRIM27 FGFR2 ALDH1B1 DCUN1D1 PDE4B JADE1 TNFRSF11B GPR171 TLE1 ITPR1 PDZK1IP1 POLR3K MAN1A2 BST2 ABCF3 ACTA2 SEPHS1 BMP4 NRIP1 CSTF1 ST6GAL1 ZBED5 MRTFB
GSPT2 ANKRD46 LMO3 ARID5B BCL11A NIBAN1 SYNCRIP TNFSF10 IMP3 LAPTM4B ABHD10 PCDH7 TRIAP1 MYC NAT1 ANOS1 ZNF22 IDO1 CCNA2 TYRP1 GUCY1A1 TMEM177 SLC1A1 GTF3A RRP8
MMP9 SRGN DUSP6 POLR1C GREM1 HOPX NREP CITED2 UMPS IL13RA2 GLIPR1 RIOX1 TFPI2 KCNS3 POGLUT1 PTGIS ZNF586 PLK1 TMF1
